Cortex RNA M24 Module (Darkgrey) PMID26900923
Homo sapiens, Enrichr library HDSigDB Human 2021

Study: PMID:26900923
Set type: gene signatures collected for Huntington's disease research
Resource: https://www.hdinhd.org/

Genes (316):
ABAT, ADGRV1, AGT, AHI1, AMIGO2, ANKRD34B, ANKRD55, ANO1, AP1S2, ARHGAP24, ARHGAP36, ARHGAP6, ARL10, ARMCX5-GPRASP2, AS3MT, ASB4, ATP6V1C2, AVPR1A, BAIAP3, BEST1, BRS3, CACNA2D2, CALCR, CARTPT, CCDC180,
CCKAR, CD24, CD83, CD99L2, CDH23, CELF6, CFAP144, CFAP144P1, CFAP161, CHAT, CHODL, CNGA3, CNGB1, CNTNAP4, COL25A1, COL6A3, COL6A5, CRABP1, CRACD, CTXN3, CXCL5, CXCL6, DDC, DDO, DEUP1,
DGKK, DLK1, DLX6, DNAI2, DOC2B, DOCK10, DOCK11, DRC11, DRC12, DRD3, DUOX2, EBF1, EBF2, EBF3, ECE2, ECEL1, ELMO1, ENOX2, ESR1, ESYT3, FADS2B, FEZF1, FHL1, FIGN, FNDC9,
FOXP2, FREM3, FSTL5, FUT4, GAA, GABRE, GABRG1, GABRQ, GAD2, GAL, GALNT1, GALNT13, GALR1, GBX1, GBX2, GCK, GDPD2, GFRA1, GHSR, GKAP1, GLP1R, GLRA1, GLRA2, GNRH1, GPC3,
GPR101, GPR149, GPR179, GPR50, GPRASP1, GPRASP2, GPX3, GRB10, GRIK1, GRK5, GSPT2, GSTM1, GSTM2, GSTM5, HAP1, HCRTR2, HIBCH, HMX3, HS3ST5, HS6ST2, HTR1A, HYDIN, IGSF1, IGSF10, IL1R2,
IL31RA, INPP4B, INPP5F, IRS4, ISL1, ITFG2, ITIH3, KCNH8, KCNIP1, KCNJ5, KLHL1, KLHL13, LANCL3, LBHD2, LHFPL3, LHFPL5, LHX1, LHX5, LHX6, LHX8, LIN28B, LRRC75B, LRRC9, MAGEE2, MAGEL2,
MC3R, MIMS2, MINAR2, MME, MRAP2, MTHFD2L, MTSS1, MYO3B, MYO5B, NAP1L5, NCAM1, NDN, NGB, NGFR, NHLH2, NKX2-1, NMS, NMUR2, NNAT, NPFFR1, NPY2R, NRIP2, NRP2, NRSN2, NSUN7,
NTRK1, NTS, NYNRIN, OLFM4, ONECUT2, ONECUT3, OTP, OXT, PARD3, PATJ, PCBD1, PCDH11X, PCDH11Y, PDE1C, PEG10, PGM1, PI16, PIPOX, PLD5, PLD6, PLPPR1, PNCK, PNMA8B, PNOC, POSTN,
PPP1R17, PRDM12, PRIMA1, PRKCD, PRKRA, PRLHR, PRMT2, PWWP3B, QPCT, QRFPR, RAB27A, RAB9B, RADX, RARRES2, RASEF, RBMS3, RCAN3, RCN1, REC8, RESP18, RET, RFTN1, RGS10, RIMKLA, RIMKLB,
RIT2, RNF128, RPN2, RPS6KA6, RSPO4, RTL9, RXFP3, SAXO4, SCML4, SCN5A, SCN9A, SEMA4G, SEMA5A, SEMA6D, SERPINB1, SERTM2, SFRP5, SHH, SIM1, SIX3, SIX6, SLC10A4, SLC14A2, SLC17A6, SLC17A8,
SLC18A2, SLC18A3, SLC27A2, SLC32A1, SLC5A7, SLITRK6, SLN, SMIM17, SNCAIP, SNCG, SNRPN, SNURF, SOX1, SOX1-OT, SPARC, SPATA13, SPOCK3, SRGAP1, SSTR5, ST8SIA2, STAC, STK32A, STK32B, STK33, STYK1,
SYT9, SYTL4, TACR1, TACR3, TCERG1L, TCF7L2, THSD7B, TMEM130, TMEM212, TMEM26, TMIE, TOGARAM2, TRAF1, TRMT2B, TRPC4, TRPC7, TSPYL2, TTC12, TUNAR, TXNDC5, UCN3, USP11, USP29, VAT1, VAT1L,
VAX1, VIT, VWA5A, WDR6, ZCCHC12, ZCCHC18, ZFHX3, ZFP92, ZIC1, ZIC2, ZIC3, ZIC4, ZNF23, ZNF423, ZNF503, ZNF521
